Organism: Homo sapiens
Source: Harmonizome dataset Tahoe Therapeutics Tahoe 100M Perturbation Atlas
Set type: drug perturbation
Association: gene-drug perturbation associations by differential expression of gene following drug perturbation
Measurement: gene expression by RNA-seq

Increased expression (100):
- MBNL2 (muscleblind like splicing regulator 2)
- RAD51B (RAD51 paralog B)
- DIAPH3 (diaphanous related formin 3)
- GBE1 (1,4-alpha-glucan branching enzyme 1)
- MBOAT2 (membrane bound glycerophospholipid O-acyltransferase 2)
- NEDD9 (neural precursor cell expressed, developmentally down-regulated 9)
- CPEB4 (cytoplasmic polyadenylation element binding protein 4)
- GRK3 (G protein-coupled receptor kinase 3)
- DENND4C (DENN domain containing 4C)
- SDC4 (syndecan 4)
- FANCI (FA complementation group I)
- RNF149 (ring finger protein 149)
- GOLGA2 (golgin A2)
- ARRDC3 (arrestin domain containing 3)
- IFNGR1 (interferon gamma receptor 1)
- ZNF395 (zinc finger protein 395)
- ESYT2 (extended synaptotagmin 2)
- CCDC14 (coiled-coil domain containing 14)
- DSCAML1 (DS cell adhesion molecule like 1)
- PCSK6 (proprotein convertase subtilisin/kexin type 6)
- FNIP1 (folliculin interacting protein 1)
- ATP2C2 (ATPase secretory pathway Ca2+ transporting 2)
- BHLHE40 (basic helix-loop-helix family member e40)
- P4HA1 (prolyl 4-hydroxylase subunit alpha 1)
- BRCA1 (BRCA1 DNA repair associated)
- GRAMD2B (GRAM domain containing 2B)
- RAPGEF1 (Rap guanine nucleotide exchange factor 1)
- ZKSCAN1 (zinc finger with KRAB and SCAN domains 1)
- RRM2 (ribonucleotide reductase regulatory subunit M2)
- TC2N (tandem C2 domains, nuclear)
- SEC24D (SEC24 homolog D, COPII component)
- MON2 (MON2 regulator of endosome-to-Golgi trafficking)
- ATAD2 (ATPase family AAA domain containing 2)
- EGLN3 (egl-9 family hypoxia inducible factor 3)
- CCNL1 (cyclin L1)
- PTEN (phosphatase and tensin homolog)
- DST (dystonin)
- DHRS3 (dehydrogenase/reductase 3)
- GOLGB1 (golgin B1)
- RAD54B (RAD54 homolog B)
- CENPP (centromere protein P)
- KLF5 (KLF transcription factor 5)
- ARHGAP32 (Rho GTPase activating protein 32)
- PDK3 (pyruvate dehydrogenase kinase 3)
- KIF16B (kinesin family member 16B)
- ZMYM2 (zinc finger MYM-type containing 2)
- RARS1 (arginyl-tRNA synthetase 1)
- USPL1 (ubiquitin specific peptidase like 1)
- CEP152 (centrosomal protein 152)
- DYNC2I1 (dynein 2 intermediate chain 1)
- HIVEP3 (HIVEP zinc finger 3)
- YEATS2 (YEATS domain containing 2)
- SFXN1 (sideroflexin 1)
- DDX17 (DEAD-box helicase 17)
- BRCA2 (BRCA2 DNA repair associated)
- PCK1 (phosphoenolpyruvate carboxykinase 1)
- COG6 (component of oligomeric golgi complex 6)
- ATP1B1 (ATPase Na+/K+ transporting subunit beta 1)
- PLIN2 (perilipin 2)
- SLC22A23 (solute carrier family 22 member 23)
- MDM2 (MDM2 proto-oncogene)
- EIF4B (eukaryotic translation initiation factor 4B)
- STIL (STIL centriolar assembly protein)
- SUCO (SUN domain containing ossification factor)
- SEC61A1 (SEC61 translocon subunit alpha 1)
- APOL2 (apolipoprotein L2)
- MCTP2 (multiple C2 and transmembrane domain containing 2)
- AGR2 (anterior gradient 2, protein disulphide isomerase family member)
- FDPS (farnesyl diphosphate synthase)
- GOLGA4 (golgin A4)
- TBL1XR1 (TBL1X/Y related 1)
- MEF2A (myocyte enhancer factor 2A)
- FOSL2 (FOS like 2, AP-1 transcription factor subunit)
- ANXA1 (annexin A1)
- RFX2 (regulatory factor X2)
- RLF (RLF zinc finger)
- PFKFB3 (6-phosphofructo-2-kinase/fructose-2,6-biphosphatase 3)
- CYTH1 (cytohesin 1)
- CPNE4 (copine 4)
- SCAPER (S-phase cyclin A associated protein in the ER)
- TSC22D2 (TSC22 domain family member 2)
- SORBS1 (sorbin and SH3 domain containing 1)
- SEC23A (SEC23 homolog A, COPII component)
- PCCA (propionyl-CoA carboxylase subunit alpha)
- CMIP (c-Maf inducing protein)
- CEP126 (centrosomal protein 126)
- KMT2E (lysine methyltransferase 2E (inactive))
- TMEM39A (transmembrane protein 39A)
- NEBL (nebulette)
- ATAD5 (ATPase family AAA domain containing 5)
- DNM2 (dynamin 2)
- USP47 (ubiquitin specific peptidase 47)
- SPICE1 (spindle and centriole associated protein 1)
- FAM13A (family with sequence similarity 13 member A)
- AFF1 (ALF transcription elongation factor 1)
- RAB6A (RAB6A, member RAS oncogene family)
- UBE2O (ubiquitin conjugating enzyme E2 O)
- MXI1 (MAX interactor 1, dimerization protein)
- HELZ (helicase with zinc finger)
- ZNF160 (zinc finger protein 160)

Decreased expression (100):
UBC, PKM, RNF213, EPSTI1, HSPA5, SLC12A2, GAPDH, DNAJC15, PERP, C6orf132, LMO7, LCN2, MX2, JUN, SP100, TPT1, ANXA2, STAT1, MX1, SYNE2, B2M, RIGI, ITGA6, EPHB2, IFI6,
PLSCR1, EPCAM, VMP1, LOC102724023, EZR, TMSB10, CTNNA1, PTMA, PDIA3, ACTN4, STS, AKAP13, LYZ, NFAT5, SPTBN1, ARHGAP26, ENO1, EIF2AK2, PARP14, RAB7A, TXNIP, IFIT3, TJP1, MACC1, EGR1,
MSI2, RPL23, SPATA13, MYO1E, RPL7L1, LRCH1, PRKCA, CTNND1, PAN3, VCL, TM4SF1, TMC5, MAP7, AHNAK, FTL, ERBIN, TSC22D1, AREG, MLPH, RUNX1, RSAD2, ATP11A, TOP2A, IFIT2, EEF2,
RABGAP1L, ARL6IP1, RPS27A, RRBP1, ETV6, ARIH1, BCL2L1, ELF3, FAT1, TSHZ2, GCLC, IFI27, SQSTM1, CHST11, SOX9, DDX60, N4BP2L2, TRIM2, IFIH1, YWHAZ, DDX60L, IRS2, STK24, PLA2G2A, ERC2

Gene list: Cytarabine (hydrochloride)_COLO 205
Cytarabine (hydrochloride) perturbation in COLO 205 cell line (Tahoe Therapeutics)
